Gene list: CACNG2
Species: Homo sapiens
Database: Harmonizome dataset LINCS L1000 CMAP CRISPR Knockout Consensus Signatures
Description: calcium channel, voltage-dependent, gamma subunit 2. The protein encoded by this gene is a type I transmembrane AMPA receptor regulatory protein (TARP). TARPs regulate both trafficking and channel gating of the AMPA receptors. This gene is part of a functionally diverse eight-member protein subfamily of the PMP-22/EMP/MP20 family. This gene is a susceptibility locus for schizophrenia. [provided by RefSeq, Dec 2010] (NCBI Entrez Gene Database, 10369)
Link: https://ncbi.nlm.nih.gov/gene/10369
Set type: gene perturbation
Association: gene-gene associations by differential expression of gene A following perturbation of gene B
Measurement: gene expression by L1000 assay

Increased expression (250):
S100A8, SSBP2, FABP5, HS2ST1, TM4SF1, ANXA1, CHAC1, GNAS, NEBL, MEN1, LYZ, S100A9, F2RL1, EIF5, HSPB1, AQP3, DKK1, CDH2, FLRT3, LMO2, PITX3, ABLIM1, CRABP1, SELL, CXADR,
TOX, NSG1, BEX3, CXCL14, FABP7, LAMP3, FCN1, S100A7, FOLR1, TLR4, CEMIP, SLC5A6, CD200, GALNT6, ID4, ACAT2, CFI, TYRP1, S100P, DOK5, S100A12, TFRC, HSPD1, BCAT1, FBXO11,
HEY1, IFIT1, ANXA3, IFI44, CDH6, RGS4, CD36, BCL2A1, LXN, IFITM1, QPRT, PIGP, APOBEC3A, ERAP2, TUBB2B, CRABP2, ALCAM, SERPINB1, MRPL19, PELI1, GPM6B, RRS1, LGALS13, PNMA2, BBOX1,
LY96, PROM1, RSL1D1, ADGRL2, KRT23, HBB, CCNG1, TPBG, MYO1C, CSTA, FZD6, PLIN2, BEX1, ASS1, STXBP2, COX5A, ARID4A, GPR37, KCNJ15, CEACAM5, EMX2, S100A10, PPBP, CCT8, AK4,
IFI27, SLC35G2, CARHSP1, SERPINB2, ADM, CALB1, GNG5, SLC6A14, TRIM29, PLBD1, NPM1, PEG3, CD59, SORL1, PODXL, CLIC5, TEX10, HERC5, MAL, LMO3, PPA1, HILPDA, SLC38A2, TRIM22, ALDH5A1,
CCT5, MBOAT7, TSPAN3, NDUFAB1, SET, NHS, PNO1, RCN2, UQCRC2, IL6ST, TMEFF1, LAPTM4A, HACD2, RPP40, KL, KLK5, SPRR3, DDX21, GDI2, DLK1, KLK10, RIPOR2, DNAJA3, HACD1, ID3,
FCN3, PLP1, BFAR, ATP5PD, MNDA, MGAM, PCSK1, RAN, ATP6V1D, HSPA1A, BAALC, TACSTD2, AOC1, HSPE1, ZBTB10, TP53I3, DARS1, MSLN, ASCL1, TAC1, GABRP, GAP43, NUDT21, NPR3, JPT2,
FZD3, WIF1, TFDP1, SH3GL2, ODAM, STOM, MRPL18, NAB1, KLK8, ZNF165, HSPH1, SERPINA1, UBE2E3, CSRP2, MAP3K7CL, COLEC11, CEBPD, ECM1, REEP5, SLPI, LRP2, OXTR, RIPK2, RASSF2, CDKN1A,
CEACAM1, OSBPL11, SLC22A4, ABHD5, BHMT, HTRA1, IFIT3, CHEK1, ARMCX2, KLF3, SMAGP, IFITM3, HK2, TREM1, CNR1, OGFOD1, MT2A, EIF2S2, RIDA, FBP1, ETFB, SLIRP, GUCY2C, SPINK5, BEX4,
FAR2, POGLUT2, NAP1L1, LARP1, ATF3, RNASET2, PGK1, TCEA1, NPTX1, KRT13, GGH, GCA, TOMM20, PRSS21, KLK7, DHRS2, MED6, SLC17A3, TAF9B, SH3GLB1, OPHN1, TCF7, L1CAM, MECOM, MX2

Decreased expression (249):
GNA11, FIS1, TPSAB1, SERPINF1, APOD, SPRED2, FBLN1, SFRP4, SRC, ASPN, PDGFRL, NBL1, LTBP2, EML3, AGR2, ZBTB18, CTSK, TCF4, METRN, DPT, PLAAT4, RAMP1, CD9, FAM3C, NBPF10,
CXCL9, ADO, CTBP2, KANK2, COL6A2, COL15A1, CCL19, SETBP1, SPON2, GZMA, C1R, NOTCH2, IKBKE, CCL5, MICALL2, CST3, ISLR, KIAA0930, DUSP5, CILP, TFF3, PMP22, SLIT2, IDO1, AEBP1,
ELN, BAD, CTSZ, DEGS1, TRRAP, RXRA, SMYD3, FUCA1, EMP3, AXL, GAS6, BIK, NUPR1, GOLM1, GCLC, CFH, HLA-DQA1, NXN, ACADVL, UAP1, ARID1A, TIMP3, MMP14, MLPH, PLAU,
SMTN, TSPAN4, PRKCZ, GLUL, LRRC15, MCM7, SNRNP70, ZBTB16, COL4A5, STK26, ANKRD10, TRIO, RNASE1, C3, PXN, IPO13, SLC29A1, MSMB, ADAM9, DPM3, TGFBI, HMGB1, HOXC6, INTS1, FBLN2,
PILRB, ELOVL5, JMJD6, ADAMDEC1, MMP9, SPARCL1, PLA2G7, ATP6V0E2, EFHD2, NKG7, H1-0, TSC22D4, NKX3-1, LTBP4, CYP1B1, CEL, MAOA, GUSB, NEAT1, IL2RB, PRR5, CD38, ARAP1, PLTP, MUC5B,
RRBP1, ALDH2, ALDH1A1, GEM, VEGFA, C1QA, COL16A1, HLA-DMB, MMP13, CCND2, ZNF12, ITGB4, CP, PRF1, POLR2J, CD163, NDRG2, SEMA3C, SLC39A6, TGFB1I1, PLPPR1, CCL4, NT5E, FAAH, LPAR1,
EIF3B, RRAGA, PLPP1, DKFZP586I1420, CAPN1, TBC1D9, DSE, TTC38, GRB14, GPX3, PLXNB2, PIP, C1S, MAGEB2, DVL1, TGM2, MYH11, CD81, KCND3, ZBTB7A, MICU2, SLAMF7, SCPEP1, P4HTM, STK39,
TRPM4, COLEC12, TOX3, MPRIP, PLCB3, GZMK, NUMA1, CXCL10, EHBP1L1, PDGFRB, TNS3, STEAP1, TWIST1, AKR1B1, SCARA3, ABL1, C1QB, MS4A6A, OGFOD3, TNK2, RHOC, TRIB2, MAFB, IRS1, PHLDB1,
CCL8, TBL1X, NME3, TAF6, NEO1, NSMF, GGA1, APLP2, CD320, TM7SF2, HMG20B, PDE4A, RBPJ, SMAD7, ABCC4, ZNF532, GNAI1, HIP1R, LRP1, FXYD6, FASN, CCR2, FGL2, FCER1G, OS9,
IL7R, CCL21, SUGP2, MLXIP, MXRA5, SYNE3, NR0B1, SLC7A8, STEAP3, MKNK1, AZGP1, RTN3, JAG1, PNKP, WDR13, ZNHIT1, PDIA4, PBXIP1, PLXNB1, NR3C1, UGDH, BCHE, SKIC2, CAV2
